LJP005 HS578T 24H-torin-2-10
Homo sapiens, Enrichr library LINCS L1000 Chem Pert

Set type: genes differentially expressed after treatment with a drug or compound
Resource: https://clue.io/

Up-regulated or higher (78):
- ABCC3 (ATP binding cassette subfamily C member 3)
- ADCY1 (adenylate cyclase 1)
- AHSG (alpha 2-HS glycoprotein)
- ANKRD36B (ankyrin repeat domain 36B)
- BCL11A (BCL11 transcription factor A)
- CBLB (Cbl proto-oncogene B)
- CCL18 (C-C motif chemokine ligand 18)
- CD44 (CD44 molecule (IN blood group))
- CEBPA (CCAAT enhancer binding protein alpha)
- CFD (complement factor D)
- CHI3L1 (chitinase 3 like 1)
- CPSF1 (cleavage and polyadenylation specific factor 1)
- DDX42 (DEAD-box helicase 42)
- DNAJC6 (DnaJ heat shock protein family (Hsp40) member C6)
- DPP4 (dipeptidyl peptidase 4)
- DSP (desmoplakin)
- DUSP4 (dual specificity phosphatase 4)
- EIF4A1 (eukaryotic translation initiation factor 4A1)
- ENC1 (ectodermal-neural cortex 1)
- EREG (epiregulin)
- F13A1 (coagulation factor XIII A chain)
- G0S2 (G0/G1 switch 2)
- GDF15 (growth differentiation factor 15)
- GFUS (GDP-L-fucose synthase)
- GOLGA8A (golgin A8 family member A)
- H2BC8 (H2B clustered histone 8)
- HDAC6 (histone deacetylase 6)
- HMG20B (high mobility group 20B)
- HMGA2 (high mobility group AT-hook 2)
- HNRNPD (heterogeneous nuclear ribonucleoprotein D)
- HNRNPDL (heterogeneous nuclear ribonucleoprotein D like)
- HSD11B1 (hydroxysteroid 11-beta dehydrogenase 1)
- IFRD2 (interferon related developmental regulator 2)
- IGF2BP3 (insulin like growth factor 2 mRNA binding protein 3)
- IKBKB (inhibitor of nuclear factor kappa B kinase subunit beta)
- IRAG2 (inositol 1,4,5-triphosphate receptor associated 2)
- IRS1 (insulin receptor substrate 1)
- ITPR3 (inositol 1,4,5-trisphosphate receptor type 3)
- KLHL21 (kelch like family member 21)
- LEPR (leptin receptor)
- LMO3 (LIM domain only 3)
- LOC100499177
- LOC100506168
- MAGEB2 (MAGE family member B2)
- MSANTD2 (Myb/SANT DNA binding domain containing 2)
- MYBL1 (MYB proto-oncogene like 1)
- N4BP2L2 (NEDD4 binding protein 2 like 2)
- NBPF10 (NBPF member 10)
- NINJ2 (ninjurin 2)
- NKTR (natural killer cell triggering receptor)
- NOTCH2NLA (notch 2 N-terminal like A)
- NRGN (neurogranin)
- NT5E (5'-nucleotidase ecto)
- OSBPL3 (oxysterol binding protein like 3)
- P2RX5 (purinergic receptor P2X 5)
- PILRB (paired immunoglobin like type 2 receptor beta)
- PNKP (polynucleotide kinase 3'-phosphatase)
- PRP4K (pre-mRNA processing factor kinase PRP4K)
- RPS4Y1 (ribosomal protein S4 Y-linked 1)
- SAT1 (spermidine/spermine N1-acetyltransferase 1)
- SFRP1 (secreted frizzled related protein 1)
- SLC16A6 (solute carrier family 16 member 6)
- SNHG32 (small nucleolar RNA host gene 32)
- SOD2 (superoxide dismutase 2)
- SOX4 (SRY-box transcription factor 4)
- SPTLC2 (serine palmitoyltransferase long chain base subunit 2)
- SRSF6 (serine and arginine rich splicing factor 6)
- SRSF7 (serine and arginine rich splicing factor 7)
- STK39 (serine/threonine kinase 39)
- STX1A (syntaxin 1A)
- TFF1 (trefoil factor 1)
- TFPI (tissue factor pathway inhibitor)
- TRA2A (transformer 2 alpha homolog)
- TRAPPC6A (trafficking protein particle complex subunit 6A)
- TRPS1 (transcriptional repressor GATA binding 1)
- VCAN (versican)
- VNN1 (vanin 1)
- ZNF451 (zinc finger protein 451)

Down-regulated or lower (77):
- ASNS (asparagine synthetase (glutamine-hydrolyzing))
- BASP1 (brain abundant membrane attached signal protein 1)
- BNIP3 (BCL2 interacting protein 3)
- BST2 (bone marrow stromal cell antigen 2)
- C1QA (complement C1q A chain)
- C1QB (complement C1q B chain)
- CCND2 (cyclin D2)
- CDH11 (cadherin 11)
- CLIC4 (CLIC family member 4)
- CNN3 (calponin 3)
- COL5A1 (collagen type V alpha 1 chain)
- CSRP1 (cysteine and glycine rich protein 1)
- DAG1 (dystroglycan 1)
- DDIT4 (DNA damage inducible transcript 4)
- DHCR24 (24-dehydrocholesterol reductase)
- EIF4EBP1 (eukaryotic translation initiation factor 4E binding protein 1)
- EIF5A (eukaryotic translation initiation factor 5A)
- EMP2 (epithelial membrane protein 2)
- ENO1 (enolase 1)
- GBP1 (guanylate binding protein 1)
- GGH (gamma-glutamyl hydrolase)
- GPI (glucose-6-phosphate isomerase)
- GPX2 (glutathione peroxidase 2)
- HMGB3 (high mobility group box 3)
- HMGCS1 (3-hydroxy-3-methylglutaryl-CoA synthase 1)
- HOXA10 (homeobox A10)
- ID1 (inhibitor of DNA binding 1)
- IFI16 (interferon gamma inducible protein 16)
- IFITM1 (interferon induced transmembrane protein 1)
- IGKC (immunoglobulin kappa constant)
- IGL (immunoglobulin lambda locus)
- LAPTM4B (lysosomal protein transmembrane 4 beta)
- LAPTM5 (lysosomal protein transmembrane 5)
- LY96 (lymphocyte antigen 96)
- LYPLA1 (lysophospholipase 1)
- MCAM (melanoma cell adhesion molecule)
- MLEC (malectin)
- MLLT11 (MLLT11 transcription factor 7 cofactor)
- MSMO1 (methylsterol monooxygenase 1)
- MYCBP (MYC binding protein)
- NET1 (neuroepithelial cell transforming 1)
- NREP (neuronal regeneration related protein)
- PBX1 (PBX homeobox 1)
- PCNA (proliferating cell nuclear antigen)
- PCP4 (Purkinje cell protein 4)
- PFN2 (profilin 2)
- PGAM1 (phosphoglycerate mutase 1)
- PGK1 (phosphoglycerate kinase 1)
- PHGDH (phosphoglycerate dehydrogenase)
- PPIC (peptidylprolyl isomerase C)
- PRKCH (protein kinase C eta)
- PRPS2 (phosphoribosyl pyrophosphate synthetase 2)
- PSAT1 (phosphoserine aminotransferase 1)
- PSPH (phosphoserine phosphatase)
- RGS1 (regulator of G protein signaling 1)
- RIN2 (Ras and Rab interactor 2)
- SDHC (succinate dehydrogenase complex subunit C)
- SKP2 (S-phase kinase associated protein 2)
- SLC16A3 (solute carrier family 16 member 3)
- SLC2A1 (solute carrier family 2 member 1)
- SLPI (secretory leukocyte peptidase inhibitor)
- SMAD1 (SMAD family member 1)
- SMCO4 (single-pass membrane protein with coiled-coil domains 4)
- SNX7 (sorting nexin 7)
- STAT1 (signal transducer and activator of transcription 1)
- TARS1 (threonyl-tRNA synthetase 1)
- TCIM (transcriptional and immune response regulator)
- THY1 (Thy-1 cell surface antigen)
- TMEM176B (transmembrane protein 176B)
- TMEM45A (transmembrane protein 45A)
- TMEM47 (transmembrane protein 47)
- TMX1 (thioredoxin related transmembrane protein 1)
- TNFSF10 (TNF superfamily member 10)
- TRMT5 (tRNA methyltransferase 5)
- TSPAN3 (tetraspanin 3)
- TXNRD1 (thioredoxin reductase 1)
- UQCR10 (ubiquinol-cytochrome c reductase, complex III subunit X)
